# Hexachlorophene-8 mg/kg in Corn Oil-Rat-Liver-5d

Organism: Rattus norvegicus
Source: Enrichr library DrugMatrix
Set type: genes differentially expressed in rat or human cells and tissues after a compound
Resource: https://ntp.niehs.nih.gov/drugmatrix/

Up-regulated or higher (318):
Rab38, Adipor2, C9, Nipsnap1, Apcs, Apoe, Tgoln2, Aadat, Ephx1, C1qbp, Rfk, RGD1565889, Atp1b1, Chpt1, Serpina3n, Snrpel1, Cops9, Ppa1, Lactb2, Luc7l2, Upb1, Cdc50a, Ethe1, Osbpl9, SULT1C1,
Gbe1, Prxl2b, Isca2, Il1rap, Cdo1, Gadd45a, Abat, Kynu, Mlycd, Azgp1, Hprt1, Amacr, H1f0, Ran, Mal2, Fos, Selenof, LOC120101643, Kmo, Baat, G0s2, Asgr1, Bcap31, Cyp2j3, Cdh17,
Mif, Sult1a1, Enpep, Tmem183a, Rdh7, Cyp7a1, Calm2, Sumo3, Eif5, Pck1, Tmed2, Ube2b, Zfp36, Hsd17b6, Pdk4, Pacc1, Cbs, Nek7, Cpq, Gsta3, Mrpl17, Rida, C3, Cp, Ltap1,
Sult1e1, Dhtkd1, Mpc1, Uqcrc2, Tpt1, Serpina10, Cdc42, Tram1, Atp5mf, Retreg1, Spp2, Stradb, Orm1, Pttg1ip, Atp6ap2, Maob, Bckdhb, Gls2, Cd302, Lurap1l, C4bpb, Fmo5, Ugp2, Map2k5, Gldc,
Rps17, Fam111a, Eif4ebp1, Gk, Srsf11, Rraga, Fth1, Gchfr, Vps29, Hsbp1, Jun, Cpb2, Tbca, Hmgcr, Adi1, Atp5pb, Cfi, Rps8, Mdh1, Cycs, Atp5f1a, Ctsc, Adtrp, Cisd3, Psma5,
Comt, Psmc1, Ces1c, Dstn, Sdhd, Pgrmc1, Ndufa5, Timm10, Lipc, Psma2, Hao2, Cyp2c22, Ldha, Cltc, Serpina3c, Gstt3, Ndufb8, Zfyve21, Crem, Rps11, Hspe1, Mcee, Slc39a8, Unc50, LOC366772,
Mrps30, Nrep, Txn1, Carhsp1, Klf6, Zfp189, Tsc22d3, Akr7a3, Cyp2c11, Tfrc, Ttc13, Ei24, Pyroxd2, HSD3B, Pdia4, Tm4sf4, Cisd1, Ssx2ip, Otc, Notch2, Mrpl18, Fetub, Ddc, Pah, Hp,
Cd14, Ndufs7, Babam2, Depp1, Nqo1, Acy1, Gpat4, Rpl39, Tsku, Fbp1, Sult1b1, Cth, Bsg, G6pd, Pdia5, Pon1, Tmem97, Xpc, Serping1, Atp5f1c, Smim14, Uqcrh, RGD1309362, Cyp3a18, Tspan12,
Atf3, Dmac1, Acat1, Tmem50a, Hnrnpm, Nme2, RGD1564906, Slc38a2, Cyp3a9, Lypla1, Ndufb11, Adss2, Kdelr2, Ppp1r3c, Mgst1, Fasn, Rnls, Mtarc2, Nit2, Gdi2, Prodh1, Apoa2, Chmp5, Nnt, Foxa2,
Ccnl1, Gfer, Rps5, Ldhal1, Npm1, Timm8a1, Ugt2b15, Vtn, Acly, Hrg, Gnmt, Pbld1, Gnai3, Fam98a, Selenbp1, Fabp1, Cxcl1, Rps20, Mbl1, Scp2, Selenop, Nudt4, Bhlhe40, Rpl32, Tat,
Ifrd1, Sdc2, Stt3b, Ndufb7, Me1, Hebp1, RGD1565157, Mtch2, Dpys, Slc25a20, Zfp354a, Jtb, Trim5, Churc1, C4bpa, Pnrc1, Chka, Arg1, Canx, Sod1, Gck, Cr1l, Lrpprc, Cox5a, Hhex,
Aspg, Slc2a2, Bola3, Sub1, Insig2, Tprg1l, Nubp1, Stac3, Dusp3, Pnp, Psme1, Psmb2, Pdcd6, Plg, Btg2, Psma6, Serp1, Psma1, C18h18orf32, Gsta2, Nlrp6, Sds, Vmp1, Rarres2, Rps19,
Slc19a2, Fgb, Bkgd, Prdx1, Acta2, Slc25a3, Dcxr, Tsc22d1, Pgk1, Tmem150a, Pgam1, Timm23, Zfp36l1, Ndfip1, Cept1, Vdac3, Fh, Cmpk1

Down-regulated or lower (282):
Abcb11, Abcb6, Abhd2, Abi1, Acaa1b, Acaa2, Acadl, Acadm, Acads, Acadvl, Acsl4, Adora3, Adprs, Agxt2, Akr1a1, Akr1c14, Akr1d1, Akt1, Alad, Alas2, Alb, Alcam, Amfr, Ang, Anxa1,
Apoa1, Apoa5, Apoc1, Asgr2, Asic3, Atp5mc1, Atp5mc3, Atp6v0b, Atp6v1c1, Avpr1a, Banf1, Bnip3l, Bola1, C13h1orf115, C1qc, Ca3, Capn15, Cavin3, Ccl6, Cd36, Cd74, Chst10, Cib1, Cideb, Cnppd1,
Col18a1, Cops4, Copz1, Cpa1, Cpn1, Cpt1a, Crat, Csad, Cstb, Ctsf, Cxcl12, Cxxc5, Cyp17a1, Cyp2c6, Cyp2e1, Cyp2f4, Cyp3a23-3a1, Cyp4f6, Cyp51, Dapk1, Decr1, Dgat2, Dhrs1, Dnpep, Dusp2,
Eef2, Ehhadh, Eif2s1, Eif3g, Eif4a1, Esd, Etfb, F10, F5, Faap24, Fabp7, Fads1, Fads2, Fahd2a, Fbxo9, Fcgrt, Fcna, Fkbp11, Flna, Ftcd, Furin, G6pc1, Gabarap, Gamt, Gc,
Gch1, Gda, Ghdc, Gjb1, Glod5, Glul, Glyatl2, Gne, Grpel1, Gstm1, Guk1, Hacl1, Hadh, Hadhb, Hmga2, Hmgcs1, Hpn, Hsd17b2, Hspa5, Hspa8, Ibsp, Id3, Immt, Inhbe, Itih3,
Katnbl1, Kcna2, Kdelr1, Kmt2b, Laptm4b, Lcat, Lhpp, Lman1, LOC100125365, Lrp1, Lyz2, Mag, Man2c1, Manf, Marchf6, Mbd3, Med1, Mgat1, Mgat3, Mmp2, Mogs, Mpnd, Mrpl16, Mrpl9, Mrps12,
Mrps5, Msmo1, Mtarc1, Mtx2, Mvd, Mvk, Mxd4, Myh9, Napa, Naxd, Ncln, Nfe2l2, Nfib, Nlgn2, Nme1, Nptxr, Oas1k, Osgin1, P4hb, Pabir1, Pccb, Pecr, Pemt, Perp, Pgap6,
Pigr, Pitpnb, Pkdcc, Pklr, Plac8, Plbd2, Plpp3, Pmpca, Pmvk, Popdc2, Ppif, Prg2, Prlr, Proc, Prodh2, Prph, Psmb10, Psmb7, Psmc2, Psmc4, Psmd2, Psmd4, Ptgis, Pxmp2, Pxmp4,
Qprt, Rab29, Rbis, Rbp1, Retsat, Rnaset2, Rnf10, Rnf114, Rpl10, Rpl10a, Rpl12, Rpl29, Rpl6, Rps15, Rps6, Rrbp1, Rrp7a, RT1-Da, S100a4, S100a9, Samm50, Sars1, Sc5d, Scarb1, Sdf2l1,
Sdhb, Sephs2, Serf2, Serpina3m, Serpind1, Serpini2, Sert1, Sf3b2, Shmt2, Sigmar1, Slc10a1, Slc22a18, Slc38a3, Slc40a1, Slc6a13, Slco2b1, Slpi, Smad5, Smpd1, Sparc, Spcs3, Sptbn1, Srd5a1, Srrm2, Ssr2,
Stap2, Stat2, Stmn1, Sult2a1, Swi5, Tacr1, Tcp1, Tln1, Tln2, Tmcc2, Tmed10, Tmem147, Tmem14c, Tmem176a, Tmem256, Tmpo, Tpsb2, Tst, Tubb4b, Tubb5, Tyrobp, Ubl3, Ubl4a, UGT1A6, Urod,
Uso1, Vamp4, Vps25, Vps51, Wbp1l, Wbp2, Yipf1
